Pemigatinib_NCI-H2347
Homo sapiens, Harmonizome dataset Tahoe Therapeutics Tahoe 100M Perturbation Atlas

Pemigatinib perturbation in NCI-H2347 cell line (Tahoe Therapeutics)

Set type: drug perturbation
Association: gene-drug perturbation associations by differential expression of gene following drug perturbation
Measurement: gene expression by RNA-seq

Increased expression (100):
- TRIO (trio Rho guanine nucleotide exchange factor)
- DTNA (dystrobrevin alpha)
- FNDC3B (fibronectin type III domain containing 3B)
- TSC22D2 (TSC22 domain family member 2)
- PTK2 (protein tyrosine kinase 2)
- NFKB1 (nuclear factor kappa B subunit 1)
- HSP90AA1 (heat shock protein 90 alpha family class A member 1)
- ZSWIM6 (zinc finger SWIM-type containing 6)
- ASPH (aspartate beta-hydroxylase)
- ERBIN (erbb2 interacting protein)
- MACC1 (MET transcriptional regulator MACC1)
- FHIP1A (FHF complex subunit HOOK interacting protein 1A)
- ELL2 (elongation factor for RNA polymerase II 2)
- MYO5B (myosin VB)
- PDLIM5 (PDZ and LIM domain 5)
- CTNNA1 (catenin alpha 1)
- CTNNB1 (catenin beta 1)
- MARCHF6 (membrane associated ring-CH-type finger 6)
- DST (dystonin)
- GOLGA4 (golgin A4)
- ITGA2 (integrin subunit alpha 2)
- LMO7 (LIM domain 7)
- LAMC2 (laminin subunit gamma 2)
- PABPC1 (poly(A) binding protein cytoplasmic 1)
- IGFBP3 (insulin like growth factor binding protein 3)
- DYRK1A (dual specificity tyrosine phosphorylation regulated kinase 1A)
- VGLL3 (vestigial like family member 3)
- GBE1 (1,4-alpha-glucan branching enzyme 1)
- RUNX1 (RUNX family transcription factor 1)
- AKAP13 (A-kinase anchoring protein 13)
- OSMR (oncostatin M receptor)
- GRAMD2B (GRAM domain containing 2B)
- WWC1 (WW and C2 domain containing 1)
- ABTB2 (ankyrin repeat and BTB domain containing 2)
- DSPP (dentin sialophosphoprotein)
- AFF1 (ALF transcription elongation factor 1)
- FLNB (filamin B)
- EXT1 (exostosin glycosyltransferase 1)
- SMAD3 (SMAD family member 3)
- NDRG1 (N-myc downstream regulated 1)
- PPARD (peroxisome proliferator activated receptor delta)
- PARP14 (poly(ADP-ribose) polymerase family member 14)
- ERO1A (endoplasmic reticulum oxidoreductase 1 alpha)
- JMJD1C (jumonji domain containing 1C)
- CERT1 (ceramide transporter 1)
- TJP1 (tight junction protein 1)
- NR3C1 (nuclear receptor subfamily 3 group C member 1)
- USP15 (ubiquitin specific peptidase 15)
- PLOD2 (procollagen-lysine,2-oxoglutarate 5-dioxygenase 2)
- ZNF292 (zinc finger protein 292)
- MAL2 (mal, T cell differentiation protein 2)
- USP9X (ubiquitin specific peptidase 9 X-linked)
- LDHA (lactate dehydrogenase A)
- MYO6 (myosin VI)
- NUP153 (nucleoporin 153)
- TBL1XR1 (TBL1X/Y related 1)
- RALGPS2 (Ral GEF with PH domain and SH3 binding motif 2)
- LYN (LYN proto-oncogene, Src family tyrosine kinase)
- TNPO1 (transportin 1)
- MYOF (myoferlin)
- ANKRD28 (ankyrin repeat domain 28)
- RCOR1 (REST corepressor 1)
- XPO1 (exportin 1)
- MBNL1 (muscleblind like splicing regulator 1)
- NABP1 (nucleic acid binding protein 1)
- CD109 (CD109 molecule)
- OCLN (occludin)
- ANXA2 (annexin A2)
- BBX (BBX high mobility group box domain containing)
- GRB10 (growth factor receptor bound protein 10)
- NAV2 (neuron navigator 2)
- ALCAM (activated leukocyte cell adhesion molecule)
- LRBA (LPS responsive beige-like anchor protein)
- TFRC (transferrin receptor)
- NPM1 (nucleophosmin 1)
- CD2AP (CD2 associated protein)
- GPRC5A (G protein-coupled receptor class C group 5 member A)
- LPP (LIM domain containing preferred translocation partner in lipoma)
- HIVEP2 (HIVEP zinc finger 2)
- WWTR1 (WW domain containing transcription regulator 1)
- GPBP1 (GC-rich promoter binding protein 1)
- SMG7 (SMG7 nonsense mediated mRNA decay factor)
- CDC73 (cell division cycle 73)
- MED13 (mediator complex subunit 13)
- APP (amyloid beta precursor protein)
- TPD52 (tumor protein D52)
- YWHAZ (tyrosine 3-monooxygenase/tryptophan 5-monooxygenase activation protein zeta)
- ZC3HAV1 (zinc finger CCCH-type containing, antiviral 1)
- ARL8B (ARF like GTPase 8B)
- MICAL3 (microtubule associated monooxygenase, calponin and LIM domain containing 3)
- DSG2 (desmoglein 2)
- VCL (vinculin)
- LRPPRC (leucine rich pentatricopeptide repeat containing)
- MSI2 (musashi RNA binding protein 2)
- PCBP2 (poly(rC) binding protein 2)
- NUP98 (nucleoporin 98 and 96 precursor)
- ATAD2 (ATPase family AAA domain containing 2)
- EZR (ezrin)
- B4GALT5 (beta-1,4-galactosyltransferase 5)
- MAP2K1 (mitogen-activated protein kinase kinase 1)

Decreased expression (100):
FTL, POTEF, TMSB10, RPL35A, HSP90B1, S100A6, GAPDH, FN1, IFI27, TPT1, RPS13, FTH1, HMGA1, ISG15, RPL34, IFI6, IFITM3, RPL23, RPLP1, RPS29, RPL9, IFITM1, RPS25, RPS8, AKAP9,
RAB2A, MDK, EIF1, LIMCH1, VIM, CALR, SOX4, RPS23, RPL19, TM4SF1, TMEM165, SACK1A, S100A10, ZFP36L1, HSPB1, RPL37, RPS6, UBC, RPL11, ANTXR2, RPS16, VEGFA, IFI16, ACTG1, RPL31,
RPL28, GPX4, RIOK3, HLA-A, RPS19, RPL12, TANC2, RACK1, RPS12, TMEM263, RPL30, ACBD3, RPL26, RPL15, CIB1, LY6E, RPS27A, RPL37A, HSPA5, GOLGB1, RPL27A, EGR1, CTSD, MT2A, RPS15,
TPM4, RPL36A, RPS21, ARPC2, BASP1, TPI1, MAML3, FBXO32, CTSB, CAB39, ZKSCAN1, ZBTB20, CD63, UQCRB, RPS3, SYT1, RPS17, MARCKS, CALM2, WFDC2, B2M, LMNA, MYL12A, BCAS3, RPLP2
